CPC006 HA1E 6H-mln4924-11.1
Homo sapiens, Enrichr library LINCS L1000 Chem Pert

Set type: genes differentially expressed after treatment with a drug or compound
Resource: https://clue.io/

Up-regulated or higher (83):
- AAGAB (alpha and gamma adaptin binding protein)
- AASS (aminoadipate-semialdehyde synthase)
- ACTB (actin beta)
- ACTL7B (actin like 7B)
- ADCY2 (adenylate cyclase 2)
- ALDOB (aldolase, fructose-bisphosphate B)
- AMACR (alpha-methylacyl-CoA racemase)
- AMZ2 (archaelysin family metallopeptidase 2)
- AOX1 (aldehyde oxidase 1)
- AP2S1 (adaptor related protein complex 2 subunit sigma 1)
- APOOL (apolipoprotein O like)
- ARHGEF6 (Rac/Cdc42 guanine nucleotide exchange factor 6)
- ARPC2 (actin related protein 2/3 complex subunit 2)
- ASPN (asporin)
- ATG12 (autophagy related 12)
- ATP5F1D (ATP synthase F1 subunit delta)
- BHLHE40 (basic helix-loop-helix family member e40)
- BMAL1 (basic helix-loop-helix ARNT like 1)
- BNC2 (basonuclin zinc finger protein 2)
- BRD3OS (BRD3 opposite strand)
- CA4 (carbonic anhydrase 4)
- CCDC144A (coiled-coil domain containing 144A)
- CCL5 (C-C motif chemokine ligand 5)
- CD163 (CD163 molecule)
- CDHR1 (cadherin related family member 1)
- CELF2 (CUGBP Elav-like family member 2)
- CEP76 (centrosomal protein 76)
- CPD (carboxypeptidase D)
- DDX31 (DEAD-box helicase 31)
- DICER1 (dicer 1, ribonuclease III)
- DKK3 (dickkopf Wnt signaling pathway inhibitor 3)
- DTNA (dystrobrevin alpha)
- EHMT1 (euchromatic histone lysine methyltransferase 1)
- ELK4 (ETS transcription factor ELK4)
- ERG (ETS transcription factor ERG)
- ERGIC3 (ERGIC and golgi 3)
- ERLIN1 (ER lipid raft associated 1)
- ESR1 (estrogen receptor 1)
- GAPDH (glyceraldehyde-3-phosphate dehydrogenase)
- GOSR1 (golgi SNAP receptor complex member 1)
- GPX3 (glutathione peroxidase 3)
- GRN (granulin precursor)
- GTF3C2 (general transcription factor IIIC subunit 2)
- HAVCR1 (hepatitis A virus cellular receptor 1)
- HDAC6 (histone deacetylase 6)
- HOXB8 (homeobox B8)
- IFNGR1 (interferon gamma receptor 1)
- IGHM (immunoglobulin heavy constant mu)
- IL27RA (interleukin 27 receptor subunit alpha)
- INTS9 (integrator complex subunit 9)
- ITGA2 (integrin subunit alpha 2)
- ITGA2B (integrin subunit alpha 2b)
- KIF17 (kinesin family member 17)
- KLK13 (kallikrein related peptidase 13)
- KRT12 (keratin 12)
- LSM14A (LSM14A mRNA processing body assembly factor)
- MAP4K1 (mitogen-activated protein kinase kinase kinase kinase 1)
- MAPKBP1 (mitogen-activated protein kinase binding protein 1)
- MAPRE3 (microtubule associated protein RP/EB family member 3)
- MARS1 (methionyl-tRNA synthetase 1)
- NABP2 (nucleic acid binding protein 2)
- NPEPL1 (aminopeptidase like 1)
- NRG1 (neuregulin 1)
- PLS1 (plastin 1)
- POLD4 (DNA polymerase delta 4, accessory subunit)
- PRAMEF11 (PRAME family member 11)
- PRAMEF12 (PRAME family member 12)
- PRDX2 (peroxiredoxin 2)
- PTK2B (protein tyrosine kinase 2 beta)
- REEP5 (receptor accessory protein 5)
- SIGLEC8 (sialic acid binding Ig like lectin 8)
- SMNDC1 (survival motor neuron domain containing 1)
- SPICE1 (spindle and centriole associated protein 1)
- SYNGR3 (synaptogyrin 3)
- TANK (TRAF family member associated NFKB activator)
- TBC1D9 (TBC1 domain family member 9)
- TSFM (Ts translation elongation factor, mitochondrial)
- TSKU (tsukushi, small leucine rich proteoglycan)
- UBE2C (ubiquitin conjugating enzyme E2 C)
- USP1 (ubiquitin specific peptidase 1)
- WASHC4 (WASH complex subunit 4)
- XK (X-linked Kx blood group antigen, Kell and VPS13A binding protein)
- ZKSCAN5 (zinc finger with KRAB and SCAN domains 5)

Down-regulated or lower (22):
- TOR1A (torsin family 1 member A)
- RMC1 (regulator of MON1-CCZ1)
- AIMP2 (aminoacyl tRNA synthetase complex interacting multifunctional protein 2)
- CSPG4 (chondroitin sulfate proteoglycan 4)
- PSMD9 (proteasome 26S subunit, non-ATPase 9)
- CLDN7 (claudin 7)
- HESX1 (HESX homeobox 1)
- CSNK2A1 (casein kinase 2 alpha 1)
- GET1 (guided entry of tail-anchored proteins factor 1)
- CALU (calumenin)
- CEACAM5 (CEA cell adhesion molecule 5)
- ADAMTS7 (ADAM metallopeptidase with thrombospondin type 1 motif 7)
- DLK2 (delta like non-canonical Notch ligand 2)
- TP53BP1 (tumor protein p53 binding protein 1)
- AKR1C1 (aldo-keto reductase family 1 member C1)
- CDC45 (cell division cycle 45)
- ATXN1 (ataxin 1)
- CIAO3 (cytosolic iron-sulfur assembly component 3)
- ARID5B (AT-rich interaction domain 5B)
- SYK (spleen associated tyrosine kinase)
- PCM1 (pericentriolar material 1)
- NRP1 (neuropilin 1)
